BRD-U07805514_saracatinib_HCC515_24_h_1.11_um
Homo sapiens, Harmonizome dataset LINCS L1000 CMAP Signatures of Differentially Expressed Genes for Small Molecules

Set type: small molecule perturbation
Association: gene-small molecule associations by differential expression of gene following small molecule perturbation
Measurement: gene expression by L1000 assay

Increased expression (99):
GSN, CTSA, CD9, CTSB, CST1, PPARD, BCAT1, SLC2A3, 1060P11.3, TMEM158, PCP4, VAT1, HLA-DPA1, WFDC2, BCL2A1, AQP3, SPP1, FASTKD5, LGALS3, APOD, NPC1, CAPG, IL13RA2, IDS, COL6A1,
CXCL8, SWAP70, EPHB2, FABP5, NUP58, CTSL, ARL4C, TCN1, LPXN, TMEM87A, SLC47A1, BAX, CALB1, RDH11, ENO2, PLIN2, PRRC2C, SLC39A8, GREM1, MUC2, GEM, IL1R2, ENPP2, TOB1, SERPINB2,
TNC, MME, MACF1, SLC5A3, NEFL, EPHA3, BNIP3, PSIP1, TIPARP, SLC7A11, GPR137B, FXYD2, IGHM, PHLDA1, CLPX, SPAG9, CXCL14, IL1RN, AKAP13, RGS1, ALDH2, GPNMB, AHNAK2, BHLHE40, MMP7,
GM2A, IGFBP6, TFF1, RRS1, HMOX1, MMP12, GPC4, LYZ, TPP1, CTSZ, MMP3, SFN, IGKV1-5, GNPDA1, G0S2, CCDC92, PLPP3, MGLL, EPB41L3, REG1B, PLTP, FOSL1, JUN, JCHAIN

Decreased expression (47):
ADH1B, AKR1B10, AKR1C3, CCND3, CD24, CDC45, CDK1, CDK2AP2, COL3A1, CP, CPS1, CREB3L2, CRIM1, CYCS, DLK1, EFEMP1, GALNT1, GCH1, GLI2, GOLGA8A, HACD1, HMMR, ID4, IGFBP7, ITM2A,
KRT17, KRT7, KRT81, LEPR, MEF2C, MYCBP, NIPSNAP1, PDLIM1, PLK1, PROM1, S100P, SOX9, SPTSSA, TARBP1, TLE4, TMSB15A, TOP2A, TOX3, TPM1, TSPAN8, WEE1, XBP1
